Organism: Homo sapiens
Source: Enrichr library LINCS L1000 Chem Pert
Set type: genes differentially expressed after treatment with a drug or compound
Resource: https://clue.io/

Up-regulated or higher (50):
ADH1B, AHR, ALDH1A1, AP1S2, BCL6, BST2, CCNG2, CDKN1B, CERT1, CFD, DDX3Y, DMD, EFNA1, EIF1AY, FCGBP, FOLR1, FXYD5, GABARAPL1, GBP2, GPX3, HBP1, HSD17B11, IFI27, IFITM1, IGFBP1,
KCNK1, KCTD12, LOX, MTMR11, NDRG1, NHERF1, OPN3, PDCD4, PROM1, RARRES1, RPS4Y1, SELENOP, SLC1A1, SST, SYNE2, SYNGR3, TFAP2B, TFF2, TFPI, TMT1A, TNFSF10, TSC22D3, TUBA1A, TXNIP, VCAN

Down-regulated or lower (30):
- XIST (X inactive specific transcript)
- NIBAN1 (niban apoptosis regulator 1)
- ATP1B1 (ATPase Na+/K+ transporting subunit beta 1)
- SYT1 (synaptotagmin 1)
- MAP7 (microtubule associated protein 7)
- PCSK1 (proprotein convertase subtilisin/kexin type 1)
- NELL2 (neural EGFL like 2)
- GRIA2 (glutamate ionotropic receptor AMPA type subunit 2)
- CEACAM6 (CEA cell adhesion molecule 6)
- C2CD2 (C2 calcium dependent domain containing 2)
- ZDHHC6 (zDHHC palmitoyltransferase 6)
- HMGCS1 (3-hydroxy-3-methylglutaryl-CoA synthase 1)
- SORD (sorbitol dehydrogenase)
- PCLO (piccolo presynaptic cytomatrix protein)
- FOSL1 (FOS like 1, AP-1 transcription factor subunit)
- HPGD (15-hydroxyprostaglandin dehydrogenase)
- MAP4K4 (mitogen-activated protein kinase kinase kinase kinase 4)
- S100P (S100 calcium binding protein P)
- GDF15 (growth differentiation factor 15)
- DUSP5 (dual specificity phosphatase 5)
- CDC25A (cell division cycle 25A)
- CCND1 (cyclin D1)
- DPYSL3 (dihydropyrimidinase like 3)
- AQP3 (aquaporin 3 (Gill blood group))
- TMEM158 (transmembrane protein 158)
- BEX3 (brain expressed X-linked 3)
- ODC1 (ornithine decarboxylase 1)
- ID1 (inhibitor of DNA binding 1)
- WFDC2 (WAP four-disulfide core domain 2)
- IGL (immunoglobulin lambda locus)

Set: LJP006 MCF10A 3H-PI-103-0.12
